Organism: Rattus norvegicus
Source: Enrichr library TG GATES 2020
Set type: genes differentially expressed in rat or human cells and tissues after a compound
Resource: https://toxico.nibiohn.go.jp/english/

Genes (525):
Slc27a2, Nfil3, Hao2, Cacna2d3, Slc10a2, Xiap, Rhob, Insig1, Stk24, Mvd, Slc66a3, LOC134484068, Mex3b, Nol3, Ech1, Mup4l1, Tifab, Htatip2, Hsd11b1, Extl1, Ppcs, Slc22a4, Gca, Smoc1, Tsku,
Hspb1, Tmem106b, Ten1, Cyp7a1, Hsdl2, Sugct, Il17ra, TIC1, Kiaa0040, Eci1, L3hypdh, Cyp4a3, Paqr7, Ablim3, Bmp5, Vwa8, Prps2, Dyrk2, Gpsm2, Abhd16a, Plekhb1, Fam180a, Mvk, Clmb, Hyal3,
Rtn4, Cdkn3, Slc8a1, Abcd3, Mpzl2, Ppp1r14a, Hyls1, Slc26a1, Nat8, Gpx7, Impa2, Caprin1, Adam22, Slc35d2, Mga, Lrp3, Acot8, Prkcb, Krt23, Hmgcs1, Sdf2l1, Gpnmb, Cd63, Aqp11, Adam15,
Zeb2, Ccdc68, Ero1b, Nrep, Acot1, Rnd3, Tm7sf2, Hlcs, Aspg, Slc22a23, Acad11, Ctdspl2, Ift57, IGHM, Csrp1, Trim2, Ggact, Slc25a20, Adh1c, Hadha, Slc17a3, Polg, Acss2, Col1a2, BCL2A1A,
Col6a3, Hck, Aco1, LOC102546784, Elmod3, Lin7a, Tmcc3, Scap, Tsc22d1, Tpm2, Por, Lysmd2, Asah2, Cdh2, Timm10b, Cxcl12, Tmod1, Lgals1, Nr1d1, Dock11, S100a6, Tmem63b, Plcb1, Igfals, Selenow,
Tstd3, Tkfc, Cacna1f, Gpd2, Nipal2, Bmf, Acot7, C8h11orf65, Itga5, Tlcd1, Nap1l1, Slc22a25, Serpine2, Ctf1, Skil, Cd5l, Hectd1, Vegfb, Angptl4, Ripply1, Glipr1, Nutf2, Il33, Timp1, Rab30,
Bmp8a, Creb3l3, Slc46a1, Spink1, Mcrip2, Cyfip2, Serpina4, Cd46, Inpp1, Hsd11b2, Immt, Cd163, Abcc3, Smco4, Dtd1, Armc9, Inhbe, Mtmr7, Mrps27, Rdh11, Casp3, Hsd17b7, Fitm2, Mospd2, Ppp2r1b,
Fxyd2, Vcl, Pxdn, Apom, Lpl, Rab11fip5, 6430548M08Rikl, Sebox, Pklr, Plekhb2, Xpnpep2, Tp53inp2, Lox, Ptprk, Abcc8, Rtn4rl2, Pter, Epha3, Coro2a, Serpina7, Prrg4, Ctsz, Idh2, LOC100911506, Gpt2,
Acat2, Nusap1, Cry1, Col1a1, Acot12, Ypel3, Xdh, Yeats4, Acadvl, Ctsc, Zfta, Spin2b, Cmya5, Sez6, NUDT10, Colq, Npdc1, Col3a1, Igfbp3, Dab1, Ap1s2, Nckap1l, Ednra, Dock10, Myrf,
Tcf21, Rhof, Vnn1, Adamts5, Sik2, Slc22a5, Ehhadh, Rpp21, Acot3, Lss, Tlcd4, Ptprf, Mdfic, Prkab1, Ect2, APOO-PS, Acp5, Cyp2j4, Smc6, Slc26a8, Comp, Fcna, Awat1, Slc7a7, Aco2,
Rab5b, Decr1, Adh4, Gstp3, Pdha1, Slc25a42, Rogdi, Znrf3, Zfp770, Aoc1, Oaf, Tcea3, Tgoln2, Lrp11, Eci2, Abhd2, Lima1, Epcam, RT1-Db1, Cds1, Eml4, Ugt2b34l1, Acat1, Apoa4, Cpt1a,
Gnat3, Agpat3, Pcdh18, Axl, Sdc1, Ccdc62, Glyatl2, Pmm1, Tprn, Pdcl3, Ube2h, Il1b, Coq10a, Tacc3, Aqp7, Cyp51, Loxl2, Lrpprc, Nr1d2, Cers6, Echdc1, Prkci, Cidea, Tsx, Aspm,
Sgcb, Pex11a, Ugt2b, Myc, Pex19, Cyb5b, F5, Pgrmc2, Slc25a48, Cyp3a9, Pmvk, Acsl3, Lgals2, Snx21, Lactb2, Elovl2, Atp2b2, Gsta3, Clec2d2l2, Perp, Sorbs1, Gstm3, Ppp3r1, Smad7, Crot,
Id2, Acaca, Slc22a30, Cyp4a1, Idi1, Gde1, Acot9, Mid1ip1, Arhgef28, Tmem163, Gadd45g, Gadd45a, Acbd4, Aldh1a1, Pdgfra, Acmsd, Rph3al, Acot4, St6galnac4, Igsf6, Hyou1, Tc2n, Sri, Bcl6b, Nectin3,
Rad23a, Gsn, Slco1a4, Dipk2a, Zdhhc23, Plin5, Chrna2, Otub2, Asb5, Hibch, Cd8a, Nr1i3, Ebna1bp2, Cabcoco1, LOC102555400, Hmgcs2, Rbbp8, Ppm1k, Zfp68, Cpt1b, Hadhb, Ugp2, GM14744, Abhd1, Enpp5,
Plin2, Decr2, Acaa2, Gtf3c3, Enc1, Nox4, Fabp7, Smpdl3a, Mgat4b, Fgd2, Dlc1, Comtd1, Dhrs4, Sc5d, Dpp6, Napsa, Ca3, Popdc2, Ift122, LOC100911946, Ikbip, Cpt2, Arpc4, Hebp2, Fdps,
Adra2b, LOC100910558, Fads2, Nrg1, Slc4a4, Alcam, Gcdh, Abhd6, Tmem14c, Lepr, Nceh1, Zwint, Hmgcl, Gpr108, Cyp2j3, Me1, Spmip11, Stra6l, St3gal1, Chchd6, Tshz1, Crybg2, Myo5b, Slc13a3, Herpud1,
Sat2, Parvb, Mmp14, Stau2, Rgs10, Tcerg1, Elovl6, Obp3, Mgll, LOC100912469, Rapgef4, Elapor1, Sult1c2a, Nim1k, Itpka, Cxxc1, Cyp2t1, Itgal, Fbxo46, Lonp2, Atf5, Tusc3, Csf1r, Cxcl11, Col12a1,
Ca1, Ifitm1, Lpcat3, Tmem50b, Gfra3, Jcad, Ergic1, Aig1, Acacb, Snx10, Bex3, Ufd1, Slc2a5, Acyp2, Wsb1, Stac3, Chn2, Sbspon, Rell1, Tspo, Neu2, Aldh1l2, Anxa7, Fdft1, Zdhhc2,
R3hdm2, Psph, Ifngr2, Klf11, 2610008E11Rikl, Itga6, Sorl1, Slc39a8, Tollip, Pdk4, Tnfaip2, Ier3, Pla2g4a, Aqp8, Pank1, Gale, Paqr9, Rbfox2, Hdhd3, Ssx2ip, Hdc, Lancl2, H6pd, Cdkl2, Bbs2,
Cd53, C1S1, Nucb2, Cyp17a1, C5h1orf50, Enpp1, Gcnt2, Pkib, Inhba, Per2, Ca5a, Acot2, Mme, Ywhaq-ps1, Mki67, Tfec, Dact2, Cystm1, Crat, Nbn, Lztfl1, Nr0b2, Apoc4, Miox, Mlycd

Gene set: 28d GFZ
